# GOSR1

Organism: Homo sapiens
Source: Harmonizome dataset CM4AI KOLF21J CRISPRi Gene Perturbation Atlas
Set type: gene perturbation
Association: gene-gene perturbation associations by differential expression of gene A following perturbation of gene B
Measurement: gene expression by RNA-seq

golgi SNAP receptor complex member 1. This gene encodes a trafficking membrane protein which transports proteins among the endoplasmic reticulum and the Golgi and between Golgi compartments. This protein is considered an essential component of the Golgi SNAP receptor (SNARE) complex. Alternatively spliced transcript variants encoding distinct isoforms have been found for this gene. [provided by RefSeq, Jul 2008] (NCBI Entrez Gene Database, 9527)

Increased expression (251):
CD5, SLC22A13, SLC15A5, APOA2, MEI1, RSPO2, SCNN1G, MFAP5, CEP19, ALPK2, PECAM1, TGFB3, CORT, SLC25A45, CCNB3, MYO7A, FGF23, CHRNG, SLC26A9, NIPSNAP3B, PRICKLE4, NCMAP, MUC6, CRB1, RAX,
SLC35G5, TRIM77, SLC5A11, PTGS2, GALR3, CPLX4, OVCH1, ITIH2, NMUR1, HIC1, TP53INP2, DDX53, CCDC87, PCDHGA11, RASSF9, SLC37A2, CRYGA, C1orf146, KCNIP3, OCM2, CD68, F2, TCP11, SHE, SHD,
LONRF3, NPIPA7, SETSIP, TPRX1, XPNPEP2, ADAMTSL4-AS2, GOLGA6L10, MLN, FOXN4, TAF9B, PDF, PLCZ1, MYZAP, TAF1L, GATA2, ROPN1, STARD6, BNC1, CLDN16, SAPCD1, DEFB109B, SPMIP3, SMIM35, H4C13, CBY2,
CCDC163, DIPK2B, SPACA9, NSG2, H3-5, ERVW-1, C6, C3, PTPRC, PCDHA7, CATSPERQ, COX7A1, ATP13A4, OR2A1, ISM2, LBHD1, OR2A25, SLC22A14, NHP2, TFPI, LCAT, NXPE2, NR0B1, SLC12A3, C1QTNF2,
C1QL4, PRRT1, MIP, TACSTD2, SCRT2, CXCL14, POLR2J2, TNFRSF19, GPR3, SHISA8, WFDC8, CALHM2, CDH10, IL36R, RANBP3L, EMP1, ENTPD2, PCDHGA2, EMILIN1, LENEP, TBX1, WFDC6, LRRIQ3, GET4, DCAF12L1,
TMEM74B, DUSP26, LRCOL1, ALPK1, SEMG1, GAGE10, OR56A3, CEBPA, RAD51AP2, CRYBB3, ITGA10, MESP1, PCDHAC1, GPRC6A, GAS2L2, ADAM12, C10orf105, CXorf58, GOLGA8K, LRRC24, LY6G6C, FOXS1, MZB1, KLHDC1, ADAP1,
CAPSL, ARL13A, FCRLB, CRHBP, PRSS33, CTSF, SOSTDC1, LHX3, AKR7A3, RGS8, LYPD5, DCT, ART4, CSPG4, SPINT4, ICAM2, C5orf47, MMP3, CLNK, SPNS3, RHAG, TMEM86A, FRMPD2, ALLC, BIN2,
GRAPL, TSKS, TUBAL3, ADRA1B, DAND5, IRX3, GRM6, ANKRD62, TMEM184A, CARD6, HIGD1C, NUTM2F, MEIG1, CYGB, ADGRF3, R3HDML, CD8B, CMPK2, CCR10, AMER2, PSORS1C2, RBFOX2, PLPPR4, NOL8, RRP8,
GART, ARIH2, CAPN13, SLC1A2, PGGHG, SOCS7, ADGRB1, HABP4, WDR46, ICAM4, SPATA45, YBEY, SLF2, SFN, MAF, GAB1, OLFML2A, CRACR2A, ISCA1, DGKI, TTLL2, MDC1, RACK1, KIAA0408, DIAPH1,
FAM117B, HAUS2, IFI27L2, TMEM38A, SLC39A10, WDR5, TPMT, PERP, GPATCH2, CLYBL, ACAP1, USP22, ECRG4, POMK, RPS6KA4, WDR76, UBR1, GFM2, YJU2, PDZD4, DHRS4L2, CCDC28B, DUSP1, THAP10, SULT1C2,
LRRC39

Decreased expression (119):
- PCID2 (PCI domain containing 2)
- MMP21 (matrix metallopeptidase 21)
- ZNF879 (zinc finger protein 879)
- GJD3 (gap junction protein delta 3)
- LUZP2 (leucine zipper protein 2)
- HLA-F (major histocompatibility complex, class I, F)
- ZNF460 (zinc finger protein 460)
- SRSF3 (serine and arginine rich splicing factor 3)
- UNC5A (unc-5 netrin receptor A)
- COL12A1 (collagen type XII alpha 1 chain)
- NFIC (nuclear factor I C)
- JPH2 (junctophilin 2)
- CXCL12 (C-X-C motif chemokine ligand 12)
- SNAP25 (synaptosome associated protein 25)
- NT5E (5'-nucleotidase ecto)
- MMP28 (matrix metallopeptidase 28)
- LGALS9 (galectin 9)
- IFT70B (intraflagellar transport 70B)
- NLRP3 (NLR family pyrin domain containing 3)
- CDH9 (cadherin 9)
- CIITA (class II major histocompatibility complex transactivator)
- LBP (lipopolysaccharide binding protein)
- SLC5A9 (solute carrier family 5 member 9)
- MARCHF9 (membrane associated ring-CH-type finger 9)
- HSH2D (hematopoietic SH2 domain containing)
- CFAP52 (cilia and flagella associated protein 52)
- DDTL (D-dopachrome tautomerase like)
- VCX3B (variable charge X-linked 3B)
- APOBEC4 (apolipoprotein B mRNA editing enzyme catalytic polypeptide like 4)
- L1CAM (L1 cell adhesion molecule)
- TLR3 (toll like receptor 3)
- ATP12A (ATPase H+/K+ transporting non-gastric alpha2 subunit)
- MAP3K6 (mitogen-activated protein kinase kinase kinase 6)
- RENBP (renin binding protein)
- DGAT2 (diacylglycerol O-acyltransferase 2)
- IFI16 (interferon gamma inducible protein 16)
- MAP6D1 (MAP6 domain containing 1)
- NCR3LG1 (natural killer cell cytotoxicity receptor 3 ligand 1)
- CD200R1 (CD200 receptor 1)
- NFKB2 (nuclear factor kappa B subunit 2)
- TMED6 (transmembrane p24 trafficking protein 6)
- SLA (Src like adaptor)
- MAOB (monoamine oxidase B)
- SMPD2 (sphingomyelin phosphodiesterase 2)
- STARD5 (StAR related lipid transfer domain containing 5)
- DISP1 (dispatched RND transporter family member 1)
- GPX8 (glutathione peroxidase 8 (putative))
- RWDD2A (RWD domain containing 2A)
- NPTX1 (neuronal pentraxin 1)
- DRC9 (dynein regulatory complex subunit 9)
- WFDC10B (WAP four-disulfide core domain 10B)
- CCDC88B (coiled-coil and HOOK domain protein 88B)
- B3GALT4 (beta-1,3-galactosyltransferase 4)
- RSPH9 (radial spoke head component 9)
- ZNF230 (zinc finger protein 230)
- IPO9 (importin 9)
- CORO1A (coronin 1A)
- ZMYND11 (zinc finger MYND-type containing 11)
- RHOQ (ras homolog family member Q)
- MAGEH1 (MAGE family member H1)
- DOCK8 (dedicator of cytokinesis 8)
- HNRNPA1 (heterogeneous nuclear ribonucleoprotein A1)
- CLSTN1 (calsyntenin 1)
- PSME3 (proteasome activator subunit 3)
- JAM3 (junctional adhesion molecule 3)
- TXNDC15 (thioredoxin domain containing 15)
- ACVR2B (activin A receptor type 2B)
- RNF181 (ring finger protein 181)
- MSANTD2 (Myb/SANT DNA binding domain containing 2)
- ZNF682 (zinc finger protein 682)
- HYI (hydroxypyruvate isomerase (putative))
- LAMTOR4 (late endosomal/lysosomal adaptor, MAPK and MTOR activator 4)
- ITPA (inosine triphosphatase)
- LAPTM4A (lysosomal protein transmembrane 4 alpha)
- EDA2R (ectodysplasin A2 receptor)
- TAS2R4 (taste 2 receptor member 4)
- LINC02762 (long independently transcribed non-coding RNA 2762)
- CRYBB1 (crystallin beta B1)
- IL12RB2 (interleukin 12 receptor subunit beta 2)
- SLC1A6 (solute carrier family 1 member 6)
- MMP23B (matrix metallopeptidase 23B)
- SPRYD3 (SPRY domain containing 3)
- FOXO4 (forkhead box O4)
- PPARG (peroxisome proliferator activated receptor gamma)
- TMEM130 (transmembrane protein 130)
- NR3C1 (nuclear receptor subfamily 3 group C member 1)
- ZNF185 (zinc finger protein 185 with LIM domain)
- GATC (glutamyl-tRNA amidotransferase subunit C)
- SGCE (sarcoglycan epsilon)
- GOSR1 (golgi SNAP receptor complex member 1)
- HRK (harakiri, BCL2 interacting protein)
- PNCK (pregnancy up-regulated nonubiquitous CaM kinase)
- DDX31 (DEAD-box helicase 31)
- MFAP3L (microfibril associated protein 3 like)
- BTF3 (basic transcription factor 3)
- WDR62 (WD repeat domain 62)
- FASTKD3 (FASTK mitochondrial RNA regulator 3)
- OLFML3 (olfactomedin like 3)
- ITGA6 (integrin subunit alpha 6)
- NBPF11 (NBPF member 11)
- COG4 (component of oligomeric golgi complex 4)
- SELENOI (selenoprotein I)
- SLC25A6 (solute carrier family 25 member 6)
- SLC10A1 (solute carrier family 10 member 1)
- TAF5 (TATA-box binding protein associated factor 5)
- SCAMP1 (secretory carrier membrane protein 1)
- ADPRS (ADP-ribosylserine hydrolase)
- GSK3B (glycogen synthase kinase 3 beta)
- RGS19 (regulator of G protein signaling 19)
- ZKSCAN1 (zinc finger with KRAB and SCAN domains 1)
- SLC66A3 (solute carrier family 66 member 3)
- SYT17 (synaptotagmin 17)
- PIAS1 (protein inhibitor of activated STAT 1)
- CIAO1 (cytosolic iron-sulfur assembly component 1)
- TMEM165 (transmembrane protein 165)
- LPCAT2 (lysophosphatidylcholine acyltransferase 2)
- COPZ1 (coat protein complex I subunit zeta 1)
- GNG12 (G protein subunit gamma 12)
- STIM2 (stromal interaction molecule 2)
